Organism: Rattus norvegicus
Source: Enrichr library DrugMatrix
Set type: genes differentially expressed in rat or human cells and tissues after a compound
Resource: https://ntp.niehs.nih.gov/drugmatrix/

Up-regulated or higher (284):
Clp1, Cnot7, Prelid1, Kdm5b, Bsg, Bend5, Slc25a4, Cisd2, Tacr1, Tpm4, Akr1b1, Igfbp5, Mrpl45, Zfp462, Stt3b, Isyna1, Mecom, Ccdc47, Gpr21, Brd2, Bmpr1a, Hand1, Txn1, Abcc1, Prss8,
Pyroxd2, Baat, Igfbp3, Hrg, Adora3, Ube2b, Hspa5, Secisbp2l, Tjp1, Adap2, Nit1, Thada, Yme1l1, Csde1, P4hb, Med1, Hmga2, Cldnd1, Camk2n1, Top1, Slc17a5, Ptprj, Macrod1, Uty, Palm2akap2,
Msi2, Txnip, Acp2, Kmt5a, Cycs, Selenow, Gpatch8, Tmed9, Klhl42, Rhoa, Cyp4a8, Vps51, Ccnt2, Zdhhc20, Enpep, Pdlim5, Mxd4, Nup214, Lamp2, Npm1, Zeb1, Nr2f2, Rab29, Trappc5, Ddc,
Eif3a, Rnf5, Abcc4, Myo9b, Cdc42, Cdk19, Rai14, Atp1b3, Prlr, Trio, Dao, Cert1, Abhd14b, Cnot8, Cdc50a, Trrap, Itm2c, Tubb4b, Mat2b, Galm, Pgap2, Klf4, Slc4a1, Arhgef12, Rpp14,
Rbm25l1, Egln1, Oxr1, Abi1, Gadd45a, Msl2, Dusp7, LOC682217, Med19, Spon1, Asic3, Creg1, Cul5, Fth1, Agtrap, Marcks, Cbx6, Desi2, Tceal9, Mpp1, Stat3, Psmd4, Ints13, Slc25a52, Mrpl16,
Mmp2, Ednrb, Cxxc5, Galnt2, Srrm2, Pxmp4, Alcam, Mrpl18, Thnsl2, Ddx24, Nfib, Mtdh, Copz1, Bzw1, Tcp1, Pgrmc1, Inhbe, Mef2a, Selenop, Csad, Clic2, Rpl12, Dst, Emc10, Dapk1,
Eps8, Dcn, Sult1c2a, Acsl4, Tsn, Scd2, Cpne3, Rnf166, Paics, Enpp1, Adipor2, Pum1, Dgkg, Syt17, Tpp1, Usp2, Use1, Sf3b2, Ak3, Scnm1, Ybx1, Prkar2a, Lman1, Tns1, Efr3a,
Tnpo3, Folr1, Acsl1, Jade1, Slco1a8, Sertad2, Atp6ap2, Map3k12, Cd47, Mtarc2, Glmp, Abcb10, Tprg1l, Echs1, F5, Fst, S100a4, Klf9, Gdi2, Atp6v1a, Maf, Ppargc1a, Pecr, Tor1aip1, Wbp1l,
Tob2, Psma4, Mgat3, Scn4a, Glod5, Clcn1, Banf1, Mtmr9, Hnrnpa1, Cdkn1c, Slc22a12, Anp32a, Rnls, Arl2bp, Tcf4, Vapb, Rabl6, Ces1c, Klf7, Camk2g, Gatm, Zbtb7a, Cpd, Ccdc86, Bcr,
Rcor1, Magt1, Suclg1, Capn15, Ddx6, Rbms3, Cisd1, Kti12, Gapvd1, Mgll, Cideb, Rasa1, Tmed7, Papolb, Pck1, Papss1, Espn, Isg20l1, Hip1, Popdc2, Nedd4, Slc4a4, Mrpl43, Canx, Ctsd,
Rab11b, Cavin1, Rab8b, Ahdc1, Phb2, Add3, Rbsn, Ndufb11, Adi1, Pdpk1, Slc7a9, Hectd1, Atp6v1c1, Nptxr, Hao2, Atp2b1, Plpp3, Wdr37, Mrps5, Pals1, Wdfy1, Ppp3ca, Tsc22d4, Sc5d, Lrp6,
Casr, Nf1, Cul3, Pcmtd2, Ube2g1, Qki, Klf6, Agxt2, Gda

Down-regulated or lower (316):
Mrps23, Wls, Ndrg1, Vdac3, Acy1, Pabir1, Ptpn11, Ankrd13c, Stmn1, Fam120a, Dpp4, Atp5f1c, Nisch, Aadat, Ndufv2, Fbxo9, Gclc, Osgin1, Slc22a2, Hsd11b2, Thap4, Ldhb, Akap17a, Tmem150a, Eef1b2,
Polr2f, Stard7, Ctsh, Pxmp2, Tff3, Slc25a3, Prdx1, Upb1, Furin, Psph, Snw1, Atp5po, Pklr, Pgam1, Btf3, Mpc1, Tsc22d1, Clta, Raly, Aldh6a1, Rpl32, Rps11, Kiaa1191, Atrnl1, Cops2,
Rnasek, Timm10, Sephs2, Gabarap, Vmp1, Crym, Bag1, Vegfa, Sdf4, Calm2, Arl8b, Fam20c, Comt, Ndufa5, Bcap31, Skap2, Sod1, Col6a3, Anpep, Eif4a1, Decr1, Cryz, Pttg1ip, Cox7b, Krt7,
Bex3, Mif, Nek9, Taldo1, Rnf19a, Samm50, RT1-Da, Aspg, Rab11fip5, Rab5if, Rbm39, Ip6k1, Rps3a, Mrps33, Rpsa, Ibsp, G6pc1, Plau, Pcbp1, Pgcka1, Ubl3, Plbd2, Lamp1, Cnn3, Hnrnpm,
Kcna2, Grhpr, Abhd17c, Atp6v1f, Atp5mc1, Agrn, Galnt11, Rpl6, Atp5mf, Gpx3, Hcfc1r1, Snrpb, Serp1, Pacc1, Tpcn1, Clk4, Xylb, Ptcd3, Dusp3, Rps20, Rbis, Rida, Nlgn2, Ldha, Glyr1,
Cisd3, Plpbp, Ninj1, Selenof, Nrep, Glul, Epcam, Park7, Anapc5, Zfand6, Pccb, Myh9, Sec31a, Gspt1, Egf, Lamtor4, Pdcd6, Wdr1, Trak1, Cotl1, Hexa, Tmem50a, C13h1orf115, Kdelr1, Adh1c,
Rtcb, Psat1, Defb1, Rnaset2, Rps10, Txndc15, Etnk1, Tagln2, Gstp1, Ldhal1, Cdh1, Pmpca, Nudt4, Fuca1, Eef2, Atp1b1, Churc1, Bud31, Fbp1, Depp1, Ywhag, Per1, Wdr83os, Cryab, Pgk1,
Phpt1, Msrb1, Hspe1, Uqcrh, Rab17, Cops6, Zfp36, Bmal1, Cdhr5, Snrpel1, Haao, Mrps35, Lrpprc, Ndfip1, Slc22a1, Micos10, Spp2, Ppp2cb, Arid2, Cuta, Plac8, Eif3h, Sgta, Hk1, Ppfibp1,
Prph, Tgoln2, Mrpl41, Ndufs2, Kank1, Atp5mc3, Tpt1, Ndufb5, Itpa, Hsbp1, Mdh2, Mrpl27, Abca2, Cltc, Apoe, Nme2, Gnb1, Atp5f1d, Ccn2, Cxcl12, Tgm2, Rpl10, Ndufb7, Akt1, Cela1,
Ugp2, Btg2, Cbs, Ndufs7, Trappc6a, Nherf1, Bckdk, Ndufa3, St3gal6, Slc3a1, Spp1, Tmlhe, Fahd2a, Gyg1, Armc10, Dio1, Tmem167b, PTHR1, Rps17, Slc25a25, Rps6, Smad5, Kdelr2, Calm3, Perp,
Rps15, Tmem252, Sdhb, Odc1, Scamp2, Ahcy, LOC690109, Pdcd2, Ezr, Rin2, Ran, Cox5a, Mtmr6, Slc7a12, Cd74, Rack1, Fh, Tbca, Nnt, Fxyd2, L3hypdh, Sdcbp, Mgp, Ctbp1, Glb1,
Rpl29, Zc3h15-ps3, Prdx2, Vdac2, Slc37a4, Tst, Eif4g2, Ankib1, RGD1564906, Hspa8, Bri3, Dcxr, Pbld1, Slc19a1, Umod, Slc6a8, Rpl39, Acss2, Ggh, Ehd1, Lamtor1, Lrp2, Apoo, Esd, Tmem134,
Hbs1l, Pan3, Cmbl, Oplah, Ndufb10, Ugdh, Lactb2, Rps8, Acox1, Atp5f1a, Gclm, Nat8f3, Akr1a1, Chchd3, Gc, Cmtr1

Gene set: Thalidomide-113 mg/kg in CMC-Rat-Kidney-5d
